Silenced gene: RNF126
Species: Homo sapiens
Database: CM4AI KOLF21J CRISPRi Gene Perturbation Atlas, Harmonizome

Up-regulated genes (276):
AASDHPPT ABCB11 ACAP2 ACKR5 ADAM18 ADAMTSL2 ADAP1 ADCY9 ADGB ADRB2 AFDN AKAIN1 ALDH3A1 ALOX12 ALOX15B AMN ANKRD2 ANKS4B APOA1 ARHGAP20 ARMH1 ATP6V0A2 ATP6V0D2 BLOC1S3 BORA
BSND C11orf42 C11orf52 C16orf78 C20orf144 C2orf72 C4orf50 CA5A CA6 CAMK1D CARD16 CARD18 CCDC154 CCDC198 CCN5 CCN6 CDSN CEP295NL CFAP126 CFAP184 CFAP206 CFAP298 CFAP47 CFAP99 CHADL
CIMAP1A CLDN16 CLEC4C CLEC9A CLIP4 CMC1 CMPK2 CNTN2 CSNK2A3 CTU2 CYP26A1 CYP2C18 DACT2 DCAF10 DDRGK1 DDX4 DEFB134 DERPC DHRS7C DLX3 DMTF1 DNAAF6 DNAH8 DNAJC10 DND1
DPM1 DPYSL4 DRC5 DUSP10 DYNLL2 EFCAB12 ELAPOR1 ELOA2 EMILIN3 EMP3 EPPIN ESR1 FADS6 FAM151A FAM171A1 FAM216A FAM229A FAM53A FAM9B FATE1 FBXW12 FERMT2 FFAR1 FMOD GABRB1
GALR3 GGA1 GNA15 GOLGA6B GPR149 GRAPL GRB14 GRHL2 GSDMA GUCY2F H2BK1 H3-7 HACD1 HCN2 HES4 HHAT HNF1A HOMEZ HPD HRAS HSD3B2 HSF5 HSP90AA1 HSPB2 ICAM4
IFT27 IL10RA IL18 IL1R1 IL4 INKA1 IQCN ITGA11 IYD KCNA5 KCNH3 KCNJ10 KCNK9 KCNRG KCNV2 KIAA1143 KIF12 KIF20A KLHDC8A KLK13 LEF1 LIG1 LMNTD1 LOC124903372 LRTM3
LYLDT1 LYPD3 LYVE1 MAMLD1 MBOAT1 MEIG1 MEIOSIN MGAM MID1 MINPP1 MMP12 MPP4 MROH5 MS4A15 MST1 MTMR11 MUC16 MUC6 MYO1A NAPSA NHLRC4 NIM1K NME5 NOMO3 NOTUM
NPIPA1 NUB1 OCM OPRL1 OR10A2 OR10G3 OR2D3 OR51D1 OR5B2 OVOL1 P2RY13 PABPC1L2A PCDH8 PCDHA2 PDE7B PEX11A PGAM2 PGAP1 PITX3 PLA2G12B PLA2G2A PLD6 PLPP4 PLXNA2 PM20D2
PMP22 PNLIPRP2 POTEI POTEJ PPP1R27 PRDM1 PROM1 PRSS21 PSME2 PTGS2 PTH2 PTPN20 PTPRN PYGM RAD51AP2 RASGRF1 RBM44 RHAG RHOJ RNF39 ROMO1 RPP25L RTL9 RTP4 SCG2
SERPINA11 SF3B3 SIRAL2 SLC22A25 SLC22A7 SLC28A3 SLC35G5 SLC5A8 SNCG SNX31 SPATA16 SPATS1 SPCS2 SPDYE2B SPINK8 SPINT3 STUM SUN2 SYTL5 TBC1D9 TEKTIP1 TMC2 TMCO5A TMEM121 TMEM215
TMEM217 TMEM86B TMPRSS11E TMPRSS13 TNFRSF13B TNFSF10 TOPAZ1 TPPP2 TSHZ1 TSPO2 TTC16 UBE2G2 UBE3A ULBP1 UMODL1 USP36 VSTM1 VSX2 WNT16 WRN WT1 ZC2HC1B ZGLP1 ZNF582 ZNF821
ZSCAN32
